Organism: Homo sapiens
Source: Harmonizome dataset Carcinogenome Chemical Perturbation Carcinogenicity Signatures
Set type: small molecule perturbation
Association: gene-small molecule perturbation associations by differential expression of gene following small molecule perturbation
Measurement: gene expression by L1000 assay

Increased expression (43):
- HERC6 (HECT and RLD domain containing E3 ubiquitin protein ligase family member 6)
- CYCS (cytochrome c, somatic)
- PHKA1 (phosphorylase kinase regulatory subunit alpha 1)
- NUDT9 (nudix hydrolase 9)
- GSTZ1 (glutathione S-transferase zeta 1)
- NMU (neuromedin U)
- CEBPD (CCAAT enhancer binding protein delta)
- EAPP (E2F associated phosphoprotein)
- LCN2 (lipocalin 2)
- EPHB2 (EPH receptor B2)
- ABCC5 (ATP binding cassette subfamily C member 5)
- BZW2 (basic leucine zipper and W2 domains 2)
- CXCL2 (C-X-C motif chemokine ligand 2)
- IGFBP3 (insulin like growth factor binding protein 3)
- HLA-DMA (major histocompatibility complex, class II, DM alpha)
- EDN1 (endothelin 1)
- DYNLT3 (dynein light chain Tctex-type 3)
- CIAO3 (cytosolic iron-sulfur assembly component 3)
- CBR1 (carbonyl reductase 1)
- MAP7 (microtubule associated protein 7)
- CHN1 (chimerin 1)
- NNT (nicotinamide nucleotide transhydrogenase)
- LPAR2 (lysophosphatidic acid receptor 2)
- INSIG1 (insulin induced gene 1)
- PRR15L (proline rich 15 like)
- RXYLT1 (ribitol xylosyltransferase 1)
- PLS1 (plastin 1)
- VPS28 (VPS28 subunit of ESCRT-I)
- GPER1 (G protein-coupled estrogen receptor 1)
- PSMB8 (proteasome 20S subunit beta 8)
- DYRK3 (dual specificity tyrosine phosphorylation regulated kinase 3)
- TIAM1 (TIAM Rac1 associated GEF 1)
- HOOK2 (hook microtubule tethering protein 2)
- TENM3 (teneurin transmembrane protein 3)
- TIPARP (TCDD inducible poly(ADP-ribose) polymerase)
- AXIN1 (axin 1)
- ENY2 (ENY2 transcription and export complex 2 subunit)
- OXCT1 (3-oxoacid CoA-transferase 1)
- PLSCR1 (phospholipid scramblase 1)
- DCUN1D4 (defective in cullin neddylation 1 domain containing 4)
- DNAJC15 (DnaJ heat shock protein family (Hsp40) member C15)
- SPEG (striated muscle enriched protein kinase)
- IFI6 (interferon alpha inducible protein 6)

Decreased expression (38):
ZNF586, IARS2, TLR4, MAPK13, FBXO7, OXA1L, VAT1, FIS1, LDHD, ADI1, PPP2R5E, CCNB2, HERPUD1, POLR2I, IDH1, DERA, RFC2, MTA1, RNF167, CNDP2, TMEM147, SLC7A5, SESN1, CAPNS1, ZNF134,
ZRSR2, EIF5, NVL, MAP4K4, USP6NL, NR2F6, SMC1A, NTRK1, HMGCS1, ACAA1, ADIPOR1, BAG1, ZNF780A

Gene list: CRCGN010_HEPG2_24H:L12
phthalamide 1.26 um perturbation at 24 h in HEPG2 (Carcinogenome)
